Organism: Homo sapiens
Source: BioGRID ORCS
Library: Human CRISPR Library v.1.1 (CRISPRn, knockout, Cas9)
Format: Pool, negative selection
Genes scored: 17995
Analysis: BAGEL
Hit criterion: Score.1 (Bayes Factor) > 0.0
Study: Behan FM (2019), PMID 30971826

Hits (1286):
XAB2 USP39 UBL5 UBA52 THOC2 SRSF3 SRP54 SPC24 SNRPG SNRPF SNRPE SNRPD3 SNRPD1 SNRPA1 SMU1 SKAP2 SF3B5 SF3B3 SF3B6 RPS7 RPS4X RPS3 RPS28 RPS23 RPS18
RPS15A RPS15 RPS12 RPL8 RPL6 RPL5 RPL37A RPL34 RPL31 RPL21 RPL18A RPL15 RGPD6 RAN PUF60 PSMD11 PSMC2 PSMA6 PSMA3 PSMA2 PRPF38A POLR2K POLR2F POLR2B POLR2A
PHF5A PFDN6 PCNA NPIPA5 NOP58 SNU13 NCBP1 MAT2A LSM3 KIF11 HNRNPK H2BC9 H2BC7 GYPE EIF4A3 ECD DHFR DHDDS COPB2 CDK1 CDC27 BCL2L2-PABPN1 ARF4 YRDC PSMC4
HSPA9 RPS19 COPG1 SBDS DONSON RPA1 PPP1R10 EIF1AX RBM39 TYMS ATP6V0D1 GSPT1 PABPN1 WDR33 RPS11 SEC61A1 CCND1 ATP6V0C ATP6V1A UBIAD1 MED4 TUBB RRM1 MED20 RPL11
SARS1 RPL7A SF1 RPL13 MED11 SF3A3 RPS8 LSM2 RPS14 GTF2B NEDD8 RBM17 RPL3 POLR1F UPF2 LSM7 RBMX RPS21 GTF2E2 NUP85 MED6 HMGCS1 RPL12 PSMB6 RPL23
SNW1 RPS20 COPB1 QARS1 SRP19 H3C13 PKMYT1 PRPF19 CSE1L WEE1 TICRR PSMB3 RPL27A DDX56 PSMD6 CLP1 PLK1 PRPF31 MFAP1 PHAX POLR3A KIN PPIL2 POLR2C RPS16
SRSF2 NUTF2 RRN3 SUPT5H GINS1 TRAPPC3 CKAP5 POLR2E RPL10A PSMA7 RPL7 POLR2H TMED10 ERH RPL30 GTPBP4 PSMC3 EIF3D PSMD2 EFTUD2 RPL19 RPL36 POLD1 PRELID3B RBX1
PRPF4 SUPT6H NSF POLR2G SART3 PSMB4 PHB2 FAM86B1 VCP CPSF3 NCBP2 UBE2I DBR1 SCD CDC20 IK CTDP1 CDC5L TUBG1 NAA15 PHB1 SPC25 CRNKL1 AURKB PSMD3
RTF2 GNL2 RPL17 ZNG1C CHMP2A RPLP0 EEF2 RPLP1 AQR PSMC6 MED22 H2BC3 FBXO5 VPS28 HNRNPL RANGAP1 PSMD12 INTS11 CDT1 GNL3 ATP6V1B2 RPS5 RPA3 CHEK1 IGBP1
GTF2E1 EIF3B ELL TSG101 SNRPD2 NARS1 KIF23 CDC16 RPAP1 GOSR2 SKP1 PAFAH1B1 PRELID1 ISY1 SRSF7 SENP6 WDR43 NUP133 EIF4E LCE1E RPL24 SSU72 MCM7 DUT GINS2
EIF2B2 CFLAR LUC7L3 PSMB1 RBM14 NRDE2 MED14 SNRPB UPF1 ALYREF RPL35 RPL36A MAD2L1 AAMP SAP30BP COPS5 CCNH MED31 DTL PPIL4 CCT8 SF3B4 CFAP298 CCT3 EFL1
SNRNP27 EIF2B4 POLR3B BRF2 SNRNP200 SRSF1 UBTF TRMT112 SMC4 RABGGTB LSM4 TSR2 MED27 NUS1 U2AF1 EIF2S3 ARIH1 PCYT1A WDR46 NAPG HMGCR RUVBL2 PRPF8 INTS9 CCNK
POLR2D CDC45 MCM3AP EIF1 SDAD1 TRAPPC8 PCBP1 KPNB1 CCT6A ORC6 PSMA1 CENPC MYC SNAPC1 CDC7 RPL7L1 RPL38 KCMF1 YJU2 AARS1 TNPO3 VARS1 PSMB7 COPS2 TUT1
BUD31 COPA SF3A2 TXNL4A RPS9 LSM5 ZCCHC9 SEC61G GMPS LARS1 URI1 RINT1 GPN2 CDC6 ISCU SACM1L POLR2I RPL32 UTP4 MDN1 CHMP6 RBM22 SYMPK RHEB PSMB2
KAT8 COPS6 TTC27 SCFD1 CHMP4B XRCC6 MAK16 RABGGTA DHX8 COPS8 USP37 PRAMEF5 RPL14 ARCN1 BIRC5 CDK9 SNRPB2 ATP6V1H TMA7 NAPA PSMD14 TPX2 CDC123 STX18 EXOSC9
RPL23A CDC26 NUDT21 MEPCE RPL13A PSMB5 SMG6 TFIP11 NUF2 DYNC1I2 VPS25 GGPS1 RIOK1 UXT RACGAP1 RBM25 UFD1 SLC4A7 SS18L2 ATP6V1E1 RAC1 DARS1 POLR2L CCT2 ICE1
RNMT CARS1 WARS1 SNAPC3 RIOK2 ALDOA NEDD1 TAF1 HINFP CEP192 KARS1 GPN1 H2BC4 RPL18 POM121C NDC80 ALG2 DHX16 SF3A1 ATP6V1C1 PRAMEF6 CHAF1A EIF3I CUL3 MFN2
EIF2B5 NOP56 PDPK1 SPDL1 RPS24 U2AF2 BYSL TOPBP1 CLNS1A MARS1 PRIM1 RNF113A AKIRIN2 DHFR2 MOB4 NIFK NAA38 MED30 NPAT RSL24D1 USPL1 BUB3 MTREX PWP2 SNRNP70
PPIL1 EEF1A1 SDE2 VIRMA MTBP MED29 PSMD1 NUP93 ABCF1 NUP160 RACK1 GBF1 SEC13 KNL1 RPSA SFPQ CDC42 ISY1-RAB43 RMP64 RPS6 ATP6V1G1 KANSL2 RAD21 NUDT4 SCAP
CACTIN MED28 BUD23 THOC5 CWC22 PRPF18 ANAPC2 YTHDC1 POLR3K NDUFC2-KCTD14 COPE RPS13 WDR70 OGT SEH1L TOP2A BRF1 WDR82 RPL4 H2BC15 NAA50 NPLOC4 H3C14 FTH1 ACTL6A
PTPN23 DDX47 CRKL EIF3A CENPN RPL27 CENPE EXOSC6 RRM2 MED21 YBX1 TUBA1C THOC7 ANKLE2 ACTR10 PRC1 TRAPPC2 HEATR1 FNTA TOP1 TUBGCP4 NUCLEOLIN CCT7 AMD1 PFDN2
PLK4 MCM2 RPLP2 RRP15 POLR3F LTO1 ATR PSMA4 CENPM GPKOW PPP1R12A COPZ1 VEZF1 SRRT ARL2 NAMPT DDX18 TUBGCP6 CNOT1 NUP153 CDC73 H2AC14 EIF2S1 SPCS3 MIS12
U2SURP ANAPC1 POLE2 SKA1 DHX37 KRTAP5-6 NKAP RPL22 RPL28 EIF2S2 KRTAP9-4 ADSL DEFB125 DDX52 HCFC1 RNF20 PLRG1 NOL7 ZNF830 TAF12 MED17 PCBP2 SON NAT10 THOC3
RPP14 ISYNA1 ESPL1 IFITM3 DHX15 BCAS2 IMPDH2 MARK2 PSMD13 PSMD4 HAUS3 UFC1 YARS1 AK6 GTF2A2 PELO DYNC1H1 DDOST RPS25 RFC4 MASTL RTF1 POLA2 FBL CDK11A
PAF1 UBA1 TRNT1 SLC7A1 EIF2B3 ERCC3 IPO11 UTP11 TRAPPC11 AFG3L2 TARS1 ITGAV RPL26 YIPF5 MT1E RPF2 EPRS1 CRCP CHAF1B ATP6V1D PPP1R11 PSMC1 INTS4 CDK7 RBBP5
NOP16 NUP205 LSG1 ZNF207 EIF5 INCENP CENPW HSPE1 LAS1L CTCF YPEL5 TUBGCP3 ERGIC2 DDX54 YKT6 DIMT1 DDX3X RUVBL1 RNGTT PNN TUBGCP2 ATP6V1F ZC3H8 SNAPC2 PGGT1B
TTC1 RPS27A PRPF38B INTS2 CCT5 NUP88 COG3 DBF4 SMG1 DDX39B CLTC RAE1 AHCTF1 SNRNP35 DTYMK INTS8 SLC7A5 PSMA5 UTP20 KIF4A DDB1 MPHOSPH10 WDR36 H2AC17 NCKAP1
NUP43 FUBP1 TUBGCP5 CHERP POLR3H NUP155 H2BC8 ACO2 RSL1D1 PRPF6 XRN2 DDX49 INTS7 HAUS1 HSBP1 EIF3C MIX23 EIF5B GARS1 NOL10 ZNF407 TONSL POLR3C SNAPC5 CEBPZ
GEMIN5 NOL9 FAM32A CTR9 YEATS4 NVL CLSPN ALG1L1P NIP7 KRTAP4-11 RARS1 KRTAP5-10 ARGLU1 ENY2 GTF2F2 ARPC4 WDR7 RRS1 PDCD11 BRIX1 NGDN GTF2H5 SAP18 PPIA EIF4G1
FARSA ZNF429 PSMD7 PTPN11 TRAPPC5 NSA2 SLU7 PDRG1 DDX46 CSTF3 PRMT5 THOC1 ZNF574 RGS13 LTV1 NUP214 RRP12 UBB SUGP1 ACTR6 NOP53 SLC9B1 EIF3F ALG11 ELOC
HAUS4 NAA10 TRAPPC1 HGS ZNF335 SMC1A PAK1IP1 SRPRA TPR IPO13 RHOQ DENR CDCA8 DDX10 SRBD1 H2BC6 UTP6 ZMAT2 RPL35A ISG20L2 FKBP3 TGS1 H2BC11 CPSF2 H2AC16
TTK DAD1 HARS1 PRPF40A SNRNP25 NFYC RCL1 PPP1CB SSRP1 RBMX2 HAUS6 METTL14 PGAM4 SGO1 POLR1B RCC1 PISD SF3B1 SKA3 SKA2 UROD PES1 NOL6 HMGA1 EIF4A1
EWSR1 USP10 BCLAF1 MVK POLE MED18 TAF6 WDR3 NUP50 RBM18 CIAO3 CSNK2B OTOP1 GTF2A1 SRP9 ZNF141 PMPCB PMF1-BGLAP PRDX3 YAE1 LIMS3 AURKA NUP62 POMP PDCD7
HBS1L LCE1A SMARCA5 RNPS1 MCM10 HAUS7 FADD SPMIP10 LCE2A S100G ETF1 DDA1 POLD3 TTF1 PCF11 TBC1D3F NOP14 COP1 TIMELESS UBA5 EAPP MED9 UBE2C UBAP1 ILF2
UBE2M ZNG1A ATP1A1 BRD4 SEM1 KRR1 SMC6 BUB1 CNOT3 MLST8 EFR3A RBBP4 GMPPB NCAPG SDHC RPA2 RAB10 MZT1 SF3B2 TCEAL7 ANGPTL3 AHCYL1 TOMM40 GINS4 PREB
SUPT16H UTP15 RFC3 RBBP8 NFYA DMAP1 MED26 CCNA2 SFSWAP POTEM DNAJC17 VDAC1 BDP1 TRIM49D1 SLC38A2 TUBA1B ZNF486 EIF3CL POLR1C POP1 CIMAP3 NDC1 ECT2 C19orf25 PPP1CA
SMC3 ANAPC11 TMA16 DCTN4 NMD3 SRFBP1 TANGO6 DDX20 ANAPC5 ADSS2 SMG5 ESS2 EXOSC4 GART SNRNP40 TIMM44 ODF1 FCF1 POP5 RBM48 MBTPS1 TOP3A RFC5 TRIM61 SUDS3
WDR75 ORC5 FNTB LCE2D SLC7A6OS CCNB1 DDX23 GGTLC1 STT3A GTF2H1 DKC1 SRSF11 GPS1 SMNDC1 HAUS2 NDUFB3 SPCS2 SSX4 EXOSC3 PPP4C YJU2B MCM6 LONP1 GOLGA6A HYPK
BUB1B HTATSF1 USP36 BMS1 GRPEL1 CTNNBL1 RPS10 MED7 CIAO2A TEX10 NPM1 TAF7 INO80 CDC40 H2AC20 HNF4G CPSF4 FCGR1A POTEI INTS1 COX20 AP1S2 SRC NRF1 RAD17
LY75-CD302 DCTN2 HIGD1A TIPIN PIK3CB INTS3 PSMD8 MYRF BCL2L1 CDC37 TSR1 PPP3CB VCY TMEM258 RBM42 MCM4 TP53RK LSM6 SYF2 GGTLC2 YY1 GEMIN6 PARD6B PGAM1 POTEJ
DDX24 RANBP2 ELOF1 RRP9 DIS3 POP4 DDX41 UFSP2 SPIN2A BCCIP HNRNPC WDR12 SCGB1C1 SRCAP PMF1 KANSL1 HSPD1 TM9SF3 HSPA8 PAM16 NUDC WDR5 USP8 DDX21 DNTTIP2
EIF3G DLD CCT4 CHMP3 MPPE1 LCE3D DHX36 POLR3E KANSL3 DEFB129 RPRD1A HSPA5 TAF13 DROSHA GNL3L CPSF6 HNRNPA2B1 VTI1B ADH5 HSP90B1 SEC16A RPS2 FAM177B RPN2 PKM
WDHD1 PFDN1 TRIM77 NLE1 LCE1F ACTG1 PABPC1 AGR3 WDR55 MCM5 SSB DGCR8 RAD51 RBBP6 TRIAP1 SMARCE1 TIMM13 EIF3E PRP4K TMEM167A TBCD BAP1 UBE2L3 SBNO1 WDR48
DCTN5 CDS2 MMS22L HAUS8 ITGB5 ANAPC4 ULBP2 PDCL3 DYDC1 ZC3H13 MCM3 SMARCB1 HNRNPM MRPS10 CHMP7 CRCT1 VPS18 TRRAP ERCC2 RICTOR NUP54 EIF5AL1 KRAS UBE2D2 RPP38
DYNLL1 COX7B BOP1 RPAIN IMP3 ZNF813 ZNF593 TSLIG1 RNPC3 SUCLA2 TPT1 STAMBP AP2M1 C6orf58 MPRIP AZI2 PRMT1 H2AJ NCAPH FAR2 CDK5RAP3 ALG1 ZNF705A ARPIN-AP3S2 DYNLRB1
RBM33 TLR8 HAUS5 CCNE2 MICOS10 CD86 MED10 HESX1 CDK6 AATF PCID2 FSAF1 MED1 LGALS9C ILF3 NFS1 DHX9 AKR1B15 YWHAE DOCK5 RPAP2 P2RY10 WBP11 CCDC112 RPF1
DNM1L PRPF3 SLC35A3 ATP6V0B USP17L5 PRAMEF7 KRTAP9-2 ERVW-1 SNAPC4 NSL1 OSGEP ORC1 IMP4 TAF5 PTGES3 HSDL2 CACNG3 SUGP2 DRG1 ATP2A2 EXOSC2 TAF1B CCDC59 RIMBP3B RAB6A
H2BC13 BOLA3 COG1 NUCB2 USP18 MCRS1 RPL37 SOD1 NOL12 CSNK2A1 GFPT1 VN1R1 PAK1 SSX2 PIGH SPOUT1 ZNF285 BANF1 ACTR3C TAF8 PTK2 BIRC2 PHF20 NEK5 GTF3C1
CYCS SEC23IP CDC23 SLC39A7 LGALS9 PYROXD1 MYL12A DDRGK1 SLC6A8 HEPN1 SPDYE1 SMIM24 POLR1A TBL1XR1 DCLRE1B DEXI CCDC174 HNF1A ATP5MF NAA20 CENATAC PPA1 BUD13 NOP9 ABCE1
ZNF143 729574 THG1L PDCL2 DEFB118 DSCR4 TAF1D OOSP2 BLTP3B SUPT4H1 BACC1 SIN3A PRAMEF22 CSNK1A1 MALL DRD5 WDR1 SEL1L ZWINT SPANXN3 ARHGAP11A ELP6 SEC61B NUP42 LLPH
EIF5A ARPP19 BORA WNK1 TXN SMC2 FPGS TMEM183A TAS2R10 SRP68 OGDH AKAP3 TERF1 NUMA1 UGT1A8 NOP10 H2BC5 PIK3CA DPY30 EXOC2 C4orf51 PXN TINF2 TAF10 DUXA
SGO2 ARID4B SMS DDX6 FAAP24 RAB28 MTAP GTF2F1 ARB2A RMP24 CNOT7

Screen: Cell-essential genes in KP-3
Genes with a Scaled Bayesian Factor (BF) greater than 0 were identified as fitness genes (hits) for this cell line in this CRISPR screen. The modified BAGEL analysis computed gene-level BFs by the sgRNAs by averaging them instead of summing them. A 5% FDR threshold was used.
Cells: KP-3 (Pancreatic Cancer Cell Line)
Setup: Timecourse, 14 Days
Phenotype: cell proliferation
